Set: GSE193993_5_v_7_sstr2_human
Species: Homo sapiens
Database: Harmonizome dataset RummaGEO Gene Perturbation Signatures
Description: mkn74 con strain homo sapiens control gastric cancer cell line vs mkn45 strain homo sapiens sstr2 overexpression gastric cancer cell line (RummaGEO, )
Study: GSE193993
Link: https://rummageo.com/term-search?q=GSE193993
Set type: gene perturbation
Association: gene-gene perturbation associations by differential expression of genes across RNA-seq samples from NCBI GEO
Measurement: gene expression by RNA-seq

Increased expression (1180):
IL13RA1, RPL27, VAMP7, NRIP1, TXNIP, EPB41, ING3, MMUT, CDK2AP2, NAV1, SMARCC1, CIB1, FOXP1, SLMAP, NPAS2, C2CD5, HYOU1, ABHD11, MUSK, KMT2E, TSPAN13, SPRR1A, FMNL2, CCNH, JTB,
SORD, KMT2C, MLF1, SEMA3C, TNFRSF21, TIMM21, FUT4, DNAJC22, CDCA4, LRP10, NRG4, SMARCC2, HORMAD1, NTSR1, KLF5, THOC3, EBF3, LONRF2, REXO1, TANC1, DYRK4, IQGAP3, SC5D, SULF2, SYCP2,
NAA50, PLA2G1B, JAK1, CCNI2, MFAP2, ATG3, LFNG, CHST2, ANK3, LNX1, RNF138, GCLC, PDHA1, RAPH1, ZBED6, ROBO1, CHCHD2, GMDS, COPB2, PTP4A2, PDE3B, ATP9A, G0S2, CRCP, PALM,
ACSL3, INTS13, FZD4, COL4A1, MBOAT1, GSTA1, ZIC2, ARPC4-TTLL3, DTX4, NSUN2, SRFBP1, ATP10A, AKAP13, EMP2, ZGRF1, ZSCAN12, NOXA1, LRP11, YWHAB, MYL12A, DCAF1, GNAS, ZDHHC20, ATP5MJ, MAPRE2,
LMTK2, ZNF711, MCF2L, FSTL3, SQOR, CHAMP1, CCDC82, MMP14, EMP1, CDC25A, KLF8, MAN2A1, ITGA6, TMED4, HDAC4, SNRNP48, TIRAP, EOLA1, UQCR11, IER3, AKR1C3, ARFGAP1, GALNT1, CCT8, TMEM183A,
ITPK1, MYO10, MANF, PGM1, COPS7A, KDM6A, AK3, TES, ASL, RUNX3, ST6GALNAC1, ETS2, BNIP3, CD2AP, PGK1, GPX2, PPM1L, PDIA4, COMMD3-BMI1, REPS2, RFK, GPD1L, GNAI2, DUSP6, PPP2R5A,
NBDY, MYO1D, DACT2, VRK1, PSMC4, LRP6, MYSM1, DIDO1, PLS1, IFNGR2, ZMIZ2, MACC1, RIOK3, GPR27, VILL, SDHA, ELF3, FA2H, EPDR1, GID8, COBL, NARS2, TTLL10, SORL1, SRD5A1,
MLXIP, EPAS1, XPNPEP1, RPS6KB1, NDUFA9, GMPPB, SACM1L, CDC50A, UGT8, GLYAT, ZNF275, MAMLD1, MORF4L2, PLXNA2, CHMP1B, UBAP2L, TPST1, TRABD2A, FZR1, TCEAL4, ACADSB, FUCA2, HNRNPUL1, ECH1, SFTPA2,
PGM2L1, KIAA1217, NADSYN1, FGFR4, GPRC5B, SMCO4, LMLN, DCAF7, AHCYL2, PCSK5, RHNO1, DIPK1B, SSR4, TAFAZZIN, GALNT15, SRPK1, THBS1, SOX4, FADS2, SKIL, RESF1, OLFM1, TLCD2, ARL4A, CENPV,
ATXN7L3B, ARCN1, AP3D1, HEPH, UQCRH, ETV5, MED14, PSME3IP1, TOP2A, PLP2, BEX3, NANOS3, TRAK1, LONRF3, NIPBL, FLVCR1, ADCY6, FUT8, KHDRBS3, RHOA, TUB, RMC1, EEPD1, ATP5MG, PSMG2,
ACP6, EEF1B2, TNIK, WSCD2, TM4SF1, RSU1, CXADR, MRPS35, IGFBP2, FOS, GLS2, MBNL3, PRKCD, TMEM45B, APOLD1, NPRL2, NFE2L2, ADRA2A, AIFM1, SDC4, SERP1, CDKL5, KITLG, CHD4, EIF4B,
FOXO1, DUSP4, KCNG1, BCOR, ANK1, SMIM15, SPATA13, RBM3, MSLN, R3HDM4, PDCD6, TARS2, NDUFA1, EFHC1, TMEM141, THYN1, STARD10, HMGB3, BAG1, TSPAN12, ATP5MC3, ZNF273, CHAF1A, HADH, PARVB,
HPS3, MISP, TC2N, SH3BGRL2, CDKN1B, TNFSF13, TRAF5, PRKAR2A, LIPC, COBLL1, TOB1, UGDH, CDPF1, SIAE, DNPEP, MCCC2, MAOA, ABHD17C, TAGLN2, EI24, ZNF850, NIPAL4, PPP1R13B, CANX, LARP1B,
PDK3, CHD1L, SLCO4A1, CTPS2, ETNK1, EPB41L1, SEZ6L2, YTHDF1, TXNDC12, CYP51A1, RRP9, LLGL1, TRAPPC8, AGR3, ELP2, GOLPH3L, TMED2, OAS1, CARD16, MED21, TYW1, SLC25A4, SYPL1, COX6B1, POMZP3,
INPP5A, PSME1, PDZD8, SEC22C, EARS2, CD55, RBPMS2, TGIF1, CARS2, LGMN, AKAP17A, MAP9, TRIM2, GLUL, MAPK1IP1L, MBNL1, ATP1B1, DDIT4, NUCKS1, TNFRSF11A, TM9SF2, RPL34, CHD1, KDM5A, PDCD4,
KRT5, DAZAP2, CHD6, SLC37A4, ACAA2, SNAP23, DGKA, TOM1L1, KDM1A, FAM32A, OXA1L, FGFBP1, CAPRIN2, ELOVL6, POU3F1, LIMD1, SEC24D, KCTD6, REEP6, KCNJ12, RPS27A, HKDC1, TM7SF3, CINP, ETV1,
RNF10, UXT, BRI3BP, NDUFV2, ALDH3A2, ARL14, OSBPL2, RPS27L, ARHGAP26, CCDC34, JAG1, ZNF839, PROSER1, NUDT19, CEP295, MANSC1, UTP14A, NUP62CL, BRWD1, BLMH, NPNT, IL1RN, CWC15, SLC12A7, LPCAT3,
FGD4, SMIM29, GPX4, TSPAN15, MPC1, INAVA, ERLEC1, LMBR1, FASTKD3, SEPTIN6, GDE1, LGR5, CDC42BPB, EHF, PRPS2, TMED10, FOXN3, BMP8B, DPAGT1, ARRDC4, SLC2A10, GNL3, MACROH2A2, USP9X, GPR160,
FZD5, PAXX, TPP2, TTC19, SYN2, SUCNR1, TOP1, VPS72, IDE, NDUFC2, CDC42EP4, BRD3OS, VMA21, UPK3B, YTHDC2, PLCE1, FAM3C, RAB6A, PSD3, MCU, PLEKHA5, ANKRD9, SDR16C5, HSPA1A, SGK3,
DKC1, STAT6, RPL23, ZNF92, U2SURP, GLB1L2, LDHD, MCL1, PLEK2, RAB15, DNAJC3, P2RX5, LMO7, PRKD1, NOMO3, PRXL2A, ALDH18A1, PLCH1, YBX1, PRPF6, EFNB1, ZFP36L2, ALDH7A1, TUBA4A, PPARG,
PLBD1, ALAS1, PRDX3, CPSF2, PRELID1, HLA-A, MTA1, TXNDC17, PHLDA1, CAV2, FHL2, LTBP1, VIPR1, ADGRG6, ADIPOR2, RUSF1, KIAA1143, FBXO30, AKR1C1, COXFA4, TOP2B, PRR15L, MED12, EXT1, ABHD13,
IDH1, S100A10, COASY, RBBP7, WBP11, NUP107, RPL15, DHRS4L2, COX7A2, DDX24, RECQL, TMTC2, PRELID3B, TCP1, MIMS1, MPC2, CHD9, UQCRFS1, PLEKHA1, NHS, NABP2, RAPGEFL1, CERS2, SNRPD2, AKR1E2,
TMEM248, CTSZ, ATP5PF, CMAS, SDC3, KCNQ1, DEMA1, SYAP1, IMPDH2, RBBP4, PTGER2, MIPEP, KIRREL1, HOMER2, SELENBP1, GPRC5A, AP1S3, PNN, MTMR10, SLC27A2, TLN2, RNF157, SESTD1, CDK10, PFN2,
RCAN2, SHMT1, RNMT, GALNT18, C19orf33, MTFMT, PPIB, ARF4, GJB3, TSC22D1, GCNT1, GPD2, ACSL4, TGFBR2, PKP2, EPS8, GCH1, EEF1G, ENTPD5, CCT2, APOO, FAABTP, IRS2, POC1A, ZBED1,
IRX2, TUSC2, FOSL2, F8A1, CPT1A, LRP12, H2AZ2, CALM1, CDC50B, FNDC3A, TENT4A, TAF1D, RPS15A, GORASP1, CAP1, SLC45A3, GDF15, CCNG1, MST1R, TMEM231, SH3BGRL, TCEAL8, AFF4, DDX3X, ZNF267,
CYFIP2, CST1, PBRM1, PIK3C2B, RPL26, CYB5A, SMARCD2, SUB1, RERG, ZNF518B, MGST3, GCN1, SERPINA2, LPCAT1, CEP192, RAI14, EPB41L2, ARHGEF40, PEX5, CES3, GSTO2, MGST1, TBC1D9, IVD, ZBTB42,
HMGN5, PLA2R1, PRR15, HOXA10, IGFBP4, TMED7, CHORDC1, TCF7L1, BRD3, LAMP1, TPGS2, INO80C, USP54, RPL37A, CFAP36, ATP7B, PARD6G, SRSF9, CIRBP, CMBL, CAPN8, DSG2, PLIN4, PRKACB, CDKN2AIP,
ATG2B, CCNA2, TRAF3, ZC3H14, TRIO, KIF13B, TFDP1, BRWD3, CLDN1, EPHB4, VDAC1, SINHCAF, TTC3, HDAC1, UBP1, PKN1, MNS1, ALDH1A2, PHB2, CELSR3, DHCR24, HHEX, F3, SACK1B, MYO7A,
BDP1, PRPS1L1, NME5, CGN, SLC40A1, ELF4, ABHD2, ABHD6, APPL1, DPP9, NDUFS5, KIF26A, MAP2K3, BCL10, RPS6, B3GNT3, SLC39A9, SLC39A11, HERC2, GSTM3, SUMF1, NDUFB1, PAPOLA, CBX3, LIN7C,
RAB11FIP4, ONECUT3, FRAT2, DDOST, RPS29, TMC7, PEX6, PRR13, STT3A, HLCS, TCEAL9, STEAP1, ZDHHC3, NPTX1, KLF3, ALDH1A3, RIMS4, PJA2, ARIH2, NUMA1, C12orf75, MTMR6, LSM8, GNG12, CD46,
ACER3, PIK3R1, SETD2, BRCC3, JUN, SERPINB1, SPTBN1, SUDS3, FAM171A1, LTK, MORC4, PARP4, KIF15, ARHGEF12, ARHGEF11, GALNT3, RAB3B, TOR3A, PABIR2, LAMA4, ANKRD28, RBM6, WLS, EIF2S3, RPS13,
FXYD3, CALR, ITPR2, RNASET2, RPL4, CACNA1C, RPS21, ZFX, WDR82, NAXE, CYCS, TARS1, B2M, PANK3, PPM1M, PLAC8, MTUS1, GREB1L, LNPEP, COQ9, CS, GOLGA8A, ZNF24, TYMS, NDUFAF3,
TXLNG, USP14, EEF2K, CRYL1, RAD54L2, KIF2A, SALL2, GOLGA8B, EIF4EBP2, RPSA, CD99, TTC39C, TCF15, MLKL, CAMK2D, KIF21A, FOXQ1, APOOL, CTDP1, RAB32, PPP2R5C, CAPZB, ABCC3, WARS1, DNAJC1,
PHF6, RP9, BAG5, CASP6, SYNC, TINAG, AKAP12, HSD17B4, ITM2B, ITGB8, SPRY1, TMEM164, ACADVL, TSPAN3, API5, PER2, NPC1, SLC67A2, C2CD4A, PMEPA1, HOOK2, KCNK6, MEGF6, SLC9A2, PDE12,
STAT3, ARFGEF3, MOGAT2, HNF1B, KDM5B, ATP5F1A, YES1, SUCLG2, SPCS1, RBM15B, PLEKHA6, MBNL2, SEPTIN2, VDR, QSOX1, RPS14, CERK, IPO5, AKR1B1, WDR59, CBX1, LRP8, RPS27, SELENOP, ENTR1,
NADK2, STX10, RAP1GAP2, DHX30, MPP3, NEDD9, UNC13A, MTCL1, ICE1, UGGT2, MICU1, ZFP57, MAGI1, WWTR1, GPT2, AURKAIP1, NOSTRIN, SOD1, FARP2, TSPYL5, TFRC, PRKCA, EIF1AX, VCL, DROSHA,
MOCOS, SNX9, MTMR4, SATB1, ADD3, TXNDC16, ANXA10, IPO8, SPIRE1, FAM107B, CNPY2, ETFA, PPP2R3B, HSP90B1, TM4SF5, CLIP2, CETN2, NAA10, SERPINB6, COX7C, RPS11, CYP1B1, NCOR1, CD47, SLC20A1,
ZIC5, HOXC10, SPNS2, RPLP0, ATP11C, RPN1, CNNM1, SLC6A14, CALB2, TAF15, TMEM170A, FGFR2, TMEM163, MDM2, RAB21, MRPL3, HIGD1A, DYNC1H1, EMD, TRRAP, TMBIM1, COPS6, SRI, POLR2E, LHFPL3,
ENPP4, SLC4A7, PPP1R3B, FOXA1, PPP4R3A, RPL21, MMGT1, MLEC, HNRNPR, CLINT1, SPRY2, ATP2C1, CYSTM1, RPSA2, CNOT1, SRSF1, ZNF57, GATA4, C5orf22, DAD1, NCAPD3, KIF9, BTN3A3, KCND2, DYRK2,
UQCRC2, ALDH6A1, SOD2, ANXA5, EMSY, DENND5B, NSA2, THRA, COPA, GGNBP2, PIR, S100A2, EFHC2, COX11, PRSS12, MECOM, PEBP1, PODXL2, DBI, ZFC3H1, DCP1A, COPG1, LIPH, PGAP4, GSAP,
ANKS1A, NONO, SRPRA, IFRD2, SLC39A7, ATP6AP2, NDFIP1, KALRN, RETREG1, BDH1, MYO6, CTSC, HOOK1, CD82, NFYA, MCM3, EHMT1, HMGCS1, ETFB, FGL1, TRIP13, FAM241A, TPT1, HMGCR, ERO1A,
VKORC1L1, ABHD14B, PHGR1, CMPK1, MYRF, CYP2C18, FDFT1, STK11, DCP1B, NDRG2, KMT2A, AHR, EMB, MUC1, STK26, ARHGEF3, AKT1, ZNF395, SHPRH, SLC6A8, TMSB4X, HSP90AA1, CHPT1, CEACAM1, CAND1,
ATP5F1E, PADI1, SLC39A6, ATP5F1B, IP6K2, FAM174B, RCAN1, TRNP1, NISCH, SMOC1, ZMYND19, FANCA, STK38L, ESCO1, MYL12B, RNPEP, LRRK1, FLNB, GUSB, C4BPA, HERPUD1, FARP1, DNAJA4, CAPN5, AACS,
PTPRJ, AHNAK2, BHLHE41, CD9, ARHGEF38, ATP8B1, PNPLA8, MRE11, SPINK5, HPRT1, SLC2A2, PFKFB2, HDGFL3, CCT5, SLC12A2, MARCKSL1, LPIN2, UBR7, RPL38, ARID3B, RAB34, CLNS1A, RABGEF1, IQGAP2, GXYLT1,
RCOR1, ITGA2, CKAP4, P3H2, CAV1, CCDC88A, UBQLN2, RAB12, OFD1, HNRNPA3, ACSL5, RNF213, DPY19L1, CABLES1, KCNK5, B4GALNT3, SYNGAP1, ITM2C, RAP1B, RPL14, BTG2, UBE2Q2, PTPRB, TKFC, MYO1B,
CKAP2, MYCBP, ZMYM2, TMEM50B, PTPRG, CMC1, SPCS2, ACLY, HSD17B12, RTRAF, MVB12B, WDTC1, NUMB, FAM114A1, SMCHD1, RHPN2, ANXA4, NEK4, SRSF8, CCND2, DUSP16, PDHB, PPIP5K2, ANAPC5, ZNRF1,
APEH, GDI1, RPE, IMPA2, PDXK, ISOC1, SEMA4G, TFF1, MIDEAS, TBC1D16, HYDIN, HOXC12, PGRMC1, SOCS6, DDAH1, LRRC41, ODAD2, B4GALT4, LARS2, SPATA20, IFT57, NDUFS6, SLPI, TMEM167A, THAP12,
NRP1, TASOR, ALDH1A1, ACY1, CNKSR3

Decreased expression (1028):
GAN, IFIT5, LUC7L2, PUF60, SMAD7, TMEM87A, RAN, CTBP2, TXNRD2, RPS6KA1, NSFL1C, GOLM1, PHGDH, UBASH3B, TYRO3, ASB6, FXYD5, TSPAN4, GRK3, SLC71A1, PHF20, MAPK12, PRKDC, GAPVD1, FUBP1,
PACSIN3, PRDM4, KRCC1, CBX5, UBXN7, OGA, SRRD, ST3GAL1, CNN3, NDUFA8, GARRE1, CEACAM19, DCAF12, MEAK7, SGK1, NUDCD1, IFIT1, AUP1, KIF24, UBR5, MRPL46, GABRA3, PRSS8, SYNCRIP, SNX8,
SERINC5, SLC44A2, CHCHD3, THOC6, HNRNPH1, SMIM3, PCSK6, ZSCAN29, PPT1, RRBP1, PLA2G4F, ZC3HC1, ABCA12, KAT14, WFS1, DENND1A, TCAF1, UFL1, PXDN, MIS18A, PABPC4, RNF141, PPP2R1B, GPAT3, ISCA1,
FKBP1A, NPC2, TRIM24, ZNF638, KLHL21, SMG5, PLBD2, GOLGA1, MAGEA12, CLTA, ZNF496, EIF4G1, DCLRE1B, SDHD, GNE, PNO1, RNF43, COL17A1, BARX2, CORIN, VPS16, SLC30A7, GLYR1, GPR176, SNAP47,
RPL35, GPR153, RBM28, MPRIP, CORO2A, DFFA, PGAM4, CAPN2, CHEK2, FUCA1, ZC3H7B, SPTBN2, HPGD, ZER1, CD164, PRKAR1B, ADM, CRMP1, SRXN1, DDX1, RBM7, KPNA4, TFIP11, RMDN1, SRRM2,
CDH15, NR2F2, EGFL7, ELAC2, RER1, LATS2, CDC42EP3, ECPAS, SPTLC1, RAB14, TMPRSS13, GPRIN1, CARNMT1, SLC22A23, TTC27, GTF3C2, UBAP1, GGPS1, ASNS, DPH5, DGCR6L, GRHL1, TP53BP1, SNX30, POGLUT3,
ATXN10, DNAJC11, CARS1, SLC52A3, TATDN1, ALCAM, IRF9, IGSF11, VCP, NAAA, DPY30, NEK6, USP46, SEC63, BCAR3, RHOB, WWP1, CYB561D1, TINCR, SNRPN, PTPN3, MTCL2, EFR3A, DENND5A, PSPC1,
TRIP6, STX3, CHRNB1, MT2A, CTSB, P2RX4, PLEKHA2, TRIM29, NEK9, HSD17B11, P3H4, COPS4, TAC4, ZDHHC18, FBXW2, ADAM17, SNX5, SSH1, DENND2B, KCNN4, CSNK1A1, CAVIN1, PRPF8, CTR9, VAMP8,
ESS2, SAMD4A, SNRPA1, CUL4B, BCAS2, AREG, PSMD13, TBC1D14, NR1D2, SAMD9, AMPD2, PNPLA6, NAA15, IDS, MSX1, GPSM2, RAP1A, FDX1, FERMT1, URM1, ATP6V0E2, ARF5, BAMBI, POMT1, MYORG,
VANGL1, CLCN7, STAM, TIMP1, LGALS3, TSG101, BAG3, EIF4G2, MAN1A2, ADISSP, SLC35F2, GTF2H1, TFAP2C, TMX4, RAD23B, IL27RA, KLHL5, NCAPG, ERLIN2, DRAM2, PEX26, ANGPT1, PICALM, EIF3L, ZNF175,
KLC3, ZNF229, ASS1, MRPL40, CPNE3, ARHGEF4, BAIAP2, UBR4, MCFD2, CEMIP2, PLEKHM2, EPS8L1, EIF2B4, SLC20A2, TMEM18, HMCN1, MAP7D1, EEF1A2, USP47, DUSP14, RRAGC, THAP7, GBA2, CCDC69, RPL7L1,
CCT7, SERTAD1, NEDD4, TSPYL4, MKRN1, TNPO3, PLK4, PCYOX1, WDR76, NDUFB9, ASAP1, SLC25A24, ZMAT5, PDCD11, MORC2, F2RL1, NCOA2, PPM1F, NSMCE4A, TAF2, ARHGAP29, MAN2A2, CDK9, SUN1, CSF2RA,
ITGB5, EIF3B, PACS1, POLR3B, ARRB1, PANK4, GFPT1, TEAD1, CRKL, HTATIP2, MALL, SMU1, FOXO3, CYB5B, CRYBG1, ATP6V1E1, NUP98, TCF20, PFKM, PCDHB8, ADAP2, MICALL1, ENAH, PSMC3, FN1,
ANKEF1, PHF1, PRDM1, TRIP10, PHTF1, YWHAQ, ZNF768, GAS7, TAF5L, ACSF2, DCUN1D3, LGALS1, TMEM9B, STOML2, REXO2, TAF5, DLG5, ZNF697, SLC7A4, ARTN, DYNC2H1, VDAC3, KRT6A, FANCG, NSD2,
ITGB1BP1, MTMR3, TAF3, RNF181, XRN2, UBAP2, CASP4, SLC5A3, AP1B1, EMC1, NUDT2, SPRED2, AZIN1, PI4KA, CDC25B, NSMCE2, NAA20, RNF185, DIAPH1, TOB2, EIF3H, ARFIP2, TRUB2, PISD, DEGS1,
PPL, SEC31A, ANXA2, USP8, LGALS8, TTF2, ADI1, DNMBP, FNBP1L, KCNH8, TMEM38B, DDX39A, TIMP2, MEIS2, PLPP6, SWAP70, SPINT1, ATP5PB, TSR1, MOB1A, UFD1, MSX2, APOBEC3F, TSC1, NAA40,
CUL1, COMT, ZW10, APOBEC3G, HIRA, ZHX1, TRIM16, NECTIN4, TTC31, MAD1L1, CDCA5, SEC23B, SNAP29, DHX32, MED28, WBP1L, CYTH3, MPG, DDRGK1, PARP1, CALM2, MRTO4, NDUFAB1, MAP1LC3B, CEP85,
KLF6, DCTN3, TALDO1, EIF4EBP1, THNSL2, USP22, RTCA, HIC2, LEF1, PSMA1, KIF7, RPS7, SF3B6, COX20, CCDC9B, DIP2C, SLC9B2, ZBTB38, ABCG1, CAPN1, CSMD1, ZNF644, UBN1, ADD1, ARID1A,
ACP2, SNTB1, TRAF7, NOAZFP, ANXA3, ETAA1, ICAM1, IL17RA, IGF1R, EIF3D, KRTAP3-1, APOBEC3C, TRIOBP, SUCO, ERP29, BCCIP, JDP2, TPM3, HEBP2, ATF4, SLBP, IMMT, DNAJA3, GNAI3, BICD2,
NUP50, TRPM7, PRDX1, CMIP, RIN2, GJB2, LASP1, DDX17, PRSS23, CHLSN, PLEKHA7, LRRC42, TTLL12, EIF6, S100A9, ZC3HAV1, UNC13B, BMP7, KLF10, EHD4, MSH6, CFAP68, A4GALT, NF2, CFLAR,
OXR1, CDIN1, FJX1, PIP4P2, ACOD1, SLC3A2, PTK7, ATXN2, RANBP1, NUP153, PRRC2B, MAEA, SLC35F6, TXNRD1, SARS1, NCOA1, PROCR, TNS4, SNRPB, GATA2, KRT23, SNX3, ZFP36L1, KRT17, CREB3L4,
CBL, PTDSS2, RHOBTB1, CEBPZOS, ERRFI1, SQSTM1, JPT2, MAPK13, WASHC5, CEP104, ZNF33B, LITAF, TMEM214, BST2, BID, ZNF655, ASXL1, TLN1, TXN2, CSAG1, PER3, HMGN2, TBC1D20, DUT, DPF2,
CBX6, CTTNBP2NL, ANP32B, ARFGAP3, CLSTN3, AASDHPPT, PPM1H, PSMB7, NECAP2, USP32, MBOAT7, MBOAT2, ACOT7, RMDN3, VTA1, CMTM3, PLA2G15, SPECC1, TRMT2A, PSMA5, THSD4, NCS1, PIGO, NOP58, MCM4,
LAMC1, JRK, FAM111B, FANCC, JOSD1, NXN, TRIM32, AGO2, EIF4G3, HDAC2, TRIM28, TRIM33, DHRS2, CCND3, OGFRL1, SEC22B, TOPORS, PLEKHF2, CARHSP1, BLTP2, AIDA, MEMO1, B4GALNT1, DNAJA1, ZCCHC3,
HCAR2, LRRC56, BRAF, ZBED2, PRMT3, GNB1, RABGAP1, BCL2L13, CHMP5, SYT7, TEX261, MRPL30, C6orf89, CORO1A, HPS5, NOTCH2, CAMSAP2, TOP1MT, STIP1, SCARA3, WDR3, IPO7, ATAD2, KLK6, PTPN11,
AGL, DDX41, CCDC86, MRPL15, UBE4B, IFI6, PPP1R18, PAQR5, SMURF2, KCTD20, USP20, ZNRF3, RGPD1, NGRN, ZNF761, AARS1, PDLIM1, CADM4, KCMF1, GPN1, AXIN2, RHOC, ILK, HEATR1, TLE3,
FRMD5, NOL10, S100A13, YARS1, RND3, CSDE1, STRIP1, PEA15, TRIB3, TAB3, WDR77, GTF3C3, CSE1L, MANBA, ZNF595, PRNP, SCFD1, HSP90AB1, ZBTB17, H2AZ1, ZNF74, MYO5A, NAB2, H3-3B, KCTD10,
SLC5A6, SORT1, AP2M1, SLC35A3, SLC2A1, CITED2, NADK, UTP20, IQGAP1, PTDSS1, MCM5, RRP7A, CUL5, RAD21, TNFRSF12A, ADSL, PTAR1, POFUT1, GIT2, TEX10, DYNC1LI2, MYOF, DNTTIP2, TRMT6, PYDC1,
CENPN, ARHGAP12, MYC, PITPNB, EIF2S2, USP18, HIF1AN, BLCAP, STRBP, SLC19A1, TCEA1, SLC8B1, CYRIB, TJP1, ATP1A4, CDC45, GPR107, ABCC2, PTPRE, SIK2, MYO15B, TMEM192, TGFBR3, STK35, FHOD1,
MIOS, AMOTL2, C2orf68, SIGMAR1, GLE1, PBX3, RNF139, ACTR1A, CAB39L, QPRT, MARVELD1, B4GALT1, SDC1, PDCL, PPP6C, PLEKHB2, PACSIN2, ANKLE2, PDLIM5, SUMO1, B3GAT3, ID2, NDRG1, PIGU, MAPKAP1,
EML4, VAV2, CSNK2A2, NOL6, CIZ1, TUBB2A, TEF, MED13L, NUP205, MTX1, TNFRSF19, OAS3, ZMYM4, GCLM, ITPA, SPC24, IDH3B, SLC50A1, PSMD2, KREMEN1, TK1, EXOC6B, NOP56, PAWR, MELK,
RNF38, RABEPK, STK38, EXOSC2, PCYT1A, FOXRED2, FTL, NES, SMPD4, ZBED5, ZMIZ1, SMYD5, PTHLH, TRIM14, FEN1, RTN4RL1, TMEM52B, BROX, TSPAN14, MOV10, HMOX2, MAPRE3, CDK5RAP2, SLAIN2, TEDC2,
TOMM34, MICAL3, ERLIN1, CCDC18, KLHL22, TRAP1, VAMP3, LSG1, RDX, HM13, MARCHF4, WDR43, TASOR2, ZNF492, TMEM33, TOMM5, HSPA8, SLC6A4, NFU1, APTX, UBE3B, H1-0, UBQLN1, TRIB1, CNOT12,
ENG, HINT2, BCL11A, AXIN1, DUSP3, TMED9, BUB1B-PAK6, PPP2R2A, TRAK2, SHC1, MAPK1, ZFAND5, PLAGL2, HNRNPD, H6PD, CPPED1, ANAPC7, CLU, NOLC1, ADGRL2, RUSC2, ZNF707, ZNF7, PHLPP2, TRAPPC9,
YWHAE, VEZT, GRPEL1, CLIP1, DCBLD2, IRS1, NRAS, CCNYL1, PSMD5, LIMK2, LZTR1, PPP3CA, TRIM44, LYRM4, MTF2, SND1, CBX7, TEAD3, PTPN1, ASCC3, CNBP, ZNF385A, EZR, EPRS1, RRM2,
TMOD3, FBH1, CORO1C, RTN4, RTL10, ATMIN, SMPD1, ZFTRAF1, ORAI2, PHLDB2, STAU1, ARHGEF16, WDFY3, METAP1, CAPZA1, POLE4, PRKD3, FZD6, COPS2, UNG, SOX13, DNAJB1, PABPC1, CDC7, RC3H2,
PLPP3, ALKBH8, ZDHHC7, PTGS2, UBE2L3, RNF4, POLR1A, CREBBP, PRAME, DERL1, ST3GAL4, MRFAP1, NFX1, SLC6A6, NPRL3, CTNNAL1, WDR91, CYB5R1, KRT80, STMP1, SPHK1, DR1, STK39, AFF1, GDPD3,
EZH2, RBX1, MOGAT1, ISG15, LAMB1, ARFGAP2, WNT6, PANK2, DCTN1, MFN2, TMEM245, ST13, CDC42SE1, MCM8, FAM168B, GTF3C4, SPRY4, NRBP1, EGFR, IARS1, SLC38A2, GPKOW, ARPC5L, XRCC6, WNT10A,
WRAP73, SP140L, SLC7A5, CASTOR2, CRIM1, TACC3, RBBP9, GET4, UBE2R2, POLR3A, IGSF3, NAP1L4, E2F6, NFAT5, SLC7A11, NUP54, MTHFD2, PTGFRN, FBXO31, CELSR1, NOP14, SLC16A1, ZCCHC4, EPHA2, SP6,
ATL2, MRPL13, SIPA1, SLC25A3, RNASEH1, PAQR4, RORA, PTGES2, NDFIP2, MRFAP1L1, DGCR8, INTS8, SSRP1, IGF2R, DCUN1D5, SPECC1L, DYNLL2, P3H3, PPP1CB, UBE2H, PHF19, TBC1D2, SLF2, THOC5, LRRC47,
PARK7, GABARAPL1, FAM219A, TPRG1L, MB21D2, KDM2A, GOLIM4, NSD3, MRPL49, WDR26, PCGF6, PCBP1, AHNAK, AKTIP, CFL2, NDST1, PTK2, TM9SF4, GATD1, EPN3, S100A14, PCDH7, PLCB3, YWHAG, DGCR2,
SCARB2, DDX10, PKN2
